CPC018 ASC 24H-flufenamic acid-10.0
Homo sapiens, Enrichr library LINCS L1000 Chem Pert

Set type: genes differentially expressed after treatment with a drug or compound
Resource: https://clue.io/

Up-regulated or higher (35):
AKAP13, DTNA, CD8B, CLEC16A, CEBPZ, RERGL, GCAT, NR4A2, INE1, LAMP2, SLC11A2, ZNF10, KERA, NSUN7, PLXNB2, MPP3, ZNF407, HAVCR1, CDC40, ESR1, CENPN, PTPN2, PLPBP, ASMTL, FBXO9,
MVB12B, GNAI3, KAT6B, REEP5, MAP3K7, HTR3A, MBNL1, CTNNAL1, PSMB5, GABRA6

Down-regulated or lower (21):
YJU2, COPS8, ZSCAN32, FLJ42627, ITPR2, HGFAC, ATMIN, BEX4, GP2, FAM120A, FAM163A, BCR, ABCF3, FXYD5, C14orf93, SGCB, ERBB2, FOXG1, DPT, ELAVL4, ACOX1
